Gene set: Trametinib_CHP-212
Species: Homo sapiens
Database: Harmonizome dataset Tahoe Therapeutics Tahoe 100M Perturbation Atlas
Description: Trametinib perturbation in CHP-212 cell line (Tahoe Therapeutics)
Set type: drug perturbation
Association: gene-drug perturbation associations by differential expression of gene following drug perturbation
Measurement: gene expression by RNA-seq

Increased expression (100):
SYT1, LPIN1, DDX1, DST, AHNAK, RALYL, MAP1B, HSP90AB1, ACTG1, RNF213, RUNX1T1, ZMIZ1, DISP1, PALLD, RPL3, EEF2, SSBP2, KMT2C, TRIM37, PLPP1, AUTS2, ANKS1B, HMBOX1, MAN1A1, ANK3,
PPFIBP1, NPEPPS, DDX5, ARID5B, AOPEP, ATP2B4, ANXA2, COL1A1, RPL4, CACNA2D1, CAMSAP2, FMN1, PCM1, FOXO3, PLCB1, TNRC6A, KDM6A, ZNF804A, WAC, MRTFA, EPHA3, ZSWIM6, SCN9A, ACSL3, NCAM2,
CNOT1, ELF2, DLC1, MEMO1, SETD2, GNA13, PTPN13, MLLT10, LINGO2, TNS3, PSD3, SEMA3C, TBL1XR1, DGKH, ANKRD28, HSPA8, GRIK5, LRRFIP2, DDX17, HNRNPH1, DYNC1H1, ZMYM2, FAM219A, LCOR, STRN3,
TNPO1, PANK3, PRRC2C, PICALM, PCDH9, NCKAP1, MNAT1, FXR1, LMNA, ADGRL2, KAT6A, VWA8, PTBP2, FRS2, FBXO32, SLMAP, TPST1, TANC1, ADAM9, PPP3R1, KCTD3, ARL15, ARHGAP24, ZNF148, KDM5A

Decreased expression (100):
- NRG1 (neuregulin 1)
- AKAP12 (A-kinase anchoring protein 12)
- EXT1 (exostosin glycosyltransferase 1)
- LSAMP (limbic system associated membrane protein)
- HSP90B1 (heat shock protein 90 beta family member 1)
- HSPA5 (heat shock protein family A (Hsp70) member 5)
- LIMCH1 (LIM and calponin homology domains 1)
- PLAT (plasminogen activator, tissue type)
- FNDC3B (fibronectin type III domain containing 3B)
- GBE1 (1,4-alpha-glucan branching enzyme 1)
- TOP2A (DNA topoisomerase II alpha)
- NPAS2 (neuronal PAS domain protein 2)
- STC1 (stanniocalcin 1)
- VCL (vinculin)
- THSD4 (thrombospondin type 1 domain containing 4)
- NFAT5 (nuclear factor of activated T cells 5)
- CEMIP (cell migration inducing hyaluronidase 1)
- FRMD4A (FERM domain containing 4A)
- DPH6 (diphthamine biosynthesis 6)
- ANTXR1 (ANTXR cell adhesion molecule 1)
- EPAS1 (endothelial PAS domain protein 1)
- P4HB (prolyl 4-hydroxylase subunit beta)
- RBMS3 (RNA binding motif single stranded interacting protein 3)
- RPTOR (regulatory associated protein of MTOR complex 1)
- LRFN5 (leucine rich repeat and fibronectin type III domain containing 5)
- MCL1 (MCL1 apoptosis regulator, BCL2 family member)
- CENPF (centromere protein F)
- CPED1 (cadherin like and PC-esterase domain containing 1)
- GOLGA4 (golgin A4)
- COL4A5 (collagen type IV alpha 5 chain)
- PDE4D (phosphodiesterase 4D)
- GPC5 (glypican 5)
- NALF1 (NALCN channel auxiliary factor 1)
- ZBTB20 (zinc finger and BTB domain containing 20)
- TRIO (trio Rho guanine nucleotide exchange factor)
- CD55 (CD55 molecule (Cromer blood group))
- MAML2 (mastermind like transcriptional coactivator 2)
- NUCKS1 (nuclear casein kinase and cyclin dependent kinase substrate 1)
- VIM (vimentin)
- MAPK10 (mitogen-activated protein kinase 10)
- P4HA1 (prolyl 4-hydroxylase subunit alpha 1)
- CDH10 (cadherin 10)
- ERRFI1 (ERBB receptor feedback inhibitor 1)
- NDRG1 (N-myc downstream regulated 1)
- FAM13A (family with sequence similarity 13 member A)
- AFF3 (ALF transcription elongation factor 3)
- PDIA3 (protein disulfide isomerase family A member 3)
- PDE3A (phosphodiesterase 3A)
- TOP1 (DNA topoisomerase I)
- MTHFD1L (methylenetetrahydrofolate dehydrogenase (NADP+ dependent) 1 like)
- NREP (neuronal regeneration related protein)
- FN1 (fibronectin 1)
- EGR1 (early growth response 1)
- ST6GALNAC3 (ST6 N-acetylgalactosaminide alpha-2,6-sialyltransferase 3)
- NAMPT (nicotinamide phosphoribosyltransferase)
- MORF4L2 (mortality factor 4 like 2)
- TAF1D (TATA-box binding protein associated factor, RNA polymerase I subunit D)
- BCAT1 (branched chain amino acid transaminase 1)
- TAS2R14 (taste 2 receptor member 14)
- PRKCA (protein kinase C alpha)
- COL4A6 (collagen type IV alpha 6 chain)
- HMGA2 (high mobility group AT-hook 2)
- BPTF (bromodomain PHD finger transcription factor)
- GDF15 (growth differentiation factor 15)
- IER3 (immediate early response 3)
- MEF2A (myocyte enhancer factor 2A)
- LMAN1 (lectin, mannose binding 1)
- ASPH (aspartate beta-hydroxylase)
- IGFBP3 (insulin like growth factor binding protein 3)
- ESYT2 (extended synaptotagmin 2)
- PTPRM (protein tyrosine phosphatase receptor type M)
- CANX (calnexin)
- KLHL13 (kelch like family member 13)
- REV3L (REV3 like, DNA directed polymerase zeta catalytic subunit)
- NCOA7 (nuclear receptor coactivator 7)
- MSI2 (musashi RNA binding protein 2)
- CHD9 (chromodomain helicase DNA binding protein 9)
- EIF1 (eukaryotic translation initiation factor 1)
- FLT1 (fms related receptor tyrosine kinase 1)
- PCBP3 (poly(rC) binding protein 3)
- ZCCHC7 (zinc finger CCHC-type containing 7)
- HM13 (histocompatibility minor 13)
- IARS1 (isoleucyl-tRNA synthetase 1)
- PHLDA1 (pleckstrin homology like domain family A member 1)
- ARIH1 (ariadne RBR E3 ubiquitin protein ligase 1)
- PTPRE (protein tyrosine phosphatase receptor type E)
- KIAA1217 (KIAA1217)
- SMURF2 (SMAD specific E3 ubiquitin protein ligase 2)
- TENT5A (terminal nucleotidyltransferase 5A)
- SLC25A37 (solute carrier family 25 member 37)
- B3GALT1 (beta-1,3-galactosyltransferase 1)
- TPM1 (tropomyosin 1)
- CDH13 (cadherin 13)
- UBE2D3 (ubiquitin conjugating enzyme E2 D3)
- MACF1 (microtubule actin crosslinking factor 1)
- IRF2BP2 (interferon regulatory factor 2 binding protein 2)
- ASCC3 (activating signal cointegrator 1 complex subunit 3)
- PHF3 (PHD finger protein 3)
- TEAD1 (TEA domain transcription factor 1)
- ATRX (ATRX chromatin remodeler)
